# PRT-062607

Organism: Homo sapiens
Source: Enrichr library LINCS L1000 Chem Pert Consensus Sigs
Set type: genes differentially expressed after treatment with a drug or compound
Resource: https://maayanlab.cloud/sigcom-lincs/#/Download

Up-regulated or higher (246):
ABAT, ABLIM1, ACAA1, ACAT1, ACAT2, ACOX2, ADCY9, AGTR1, ALDH2, ALDH3A1, ALOX5, AMACR, ANKRD10, ANOS1, ARHGAP29, ARNT2, ATR, BAZ2B, BCHE, BDH1, BMP4, BMP7, C3, CA12, CALCRL,
CASP10, CBR4, CCDC47, CCNB2, CCNL2, CCR2, CD38, CDK19, CERK, CFB, CFI, CHRDL1, CHST15, CLIC5, CNPY2, COG4, COL4A3, CPNE1, CPS1, CPVL, CSGALNACT1, CXCL6, CYP51A1, DACH1, DCK,
DCPH1, DDIT4, DHCR24, DHCR7, DNAJA3, DNAJC12, DPAGT1, DPM3, DPP4, EBP, ECH1, ECI1, EFNA1, EIF2AK3, EIF5A, ELOVL6, EPS8L2, ESR1, EXOSC4, FADS1, FADS2, FARP1, FASN, FDPS, FEM1B,
FKBP4, FUBP1, FXYD3, FZD10, FZD2, GALNT7, GANAB, GAS6, GLB1, GPD1L, GRB7, GREM1, GTF2H4, HMGCS1, HNRNPA3, HS2ST1, HSD17B6, IDH1, IDI1, IGF1, INSIG1, ITPR2, JCHAIN, KANK1, KANK2,
KAT6B, KAZN, KRCC1, KRT13, KRT7, LAMA5, LDLR, LRIG1, LRP4, LSS, LTA4H, MALL, MCOLN1, MED13L, METAP2, METRN, MFAP4, MICU2, MPZL1, MRPS30, MSLN, MSMB, MSMO1, MST1, MYO5C,
MZB1, NAA16, NACC2, NHERF1, NMU, NPY1R, NR3C1, NSDHL, NUDT9, OGG1, OSBPL10, OXA1L, P2RX5, P3H2, P4HTM, PAN2, PBX1, PCGF2, PCP4, PDSS2, PDZK1, PDZK1IP1, PELI1, PGC, PGRMC2,
PHF20, PIEZO1, PLXNB2, PNN, PODXL, POU2AF1, PPL, PPP1R3C, PRDX2, PRKACB, PSAT1, PTPRD, PYCR1, QTRT1, RAD23B, RAPGEF5, RDH11, RERE, REV1, RNF43, ROBO1, SACM1L, SALL2, SC5D, SCAND1,
SCD, SCEL, SCNN1A, SCUBE2, SDC1, SEC62, SEPHS1, SERPINB4, SERPINB9, SFTPD, SHMT1, SHMT2, SKP2, SLC1A1, SLC26A6, SLC2A10, SLC2A6, SLC34A2, SLC35E2B, SLC38A1, SLC39A8, SLC44A4, SMC1A, SNX1, SPG11,
SPON1, SPTSSA, SQLE, SRRM2, ST6GAL1, TACSTD2, TBC1D9, TBC1D9B, TBX3, TCEA2, TCF12, TERF2, TF, TFF1, TFPI, TGM2, TM7SF2, TMEM158, TMEM97, TMT1A, TNFRSF17, TNS3, TOX3, TPCN1, TPD52L1,
TRAPPC3, TRIM16, TSPAN1, TST, TUBG1, UBE3B, UBP1, UBQLN2, UNG, UPF3A, UTP3, VCAN, VPREB3, WASHC4, WDR45B, WFDC2, ZBTB20, ZDHHC11, ZHX2, ZNF451, ZZZ3

Down-regulated or lower (247):
LILRA4, TXN, RGS2, JUNB, STX1A, AMIGO2, MINK1, ZFP36, FCGBP, CTSK, GMFG, VDAC1, MAGEA3, FOS, KLF2, MAP1A, RAB15, LAPTM5, CYB5R2, DUSP6, NRIP3, EGR2, HLA-DPB1, DIRAS2, RPS27L,
PLEK, MMP9, MAOB, IFI6, BZW2, GABPB1, MAGEA6, GALNT6, BATF, CHGA, EGR3, DHRS2, PFDN5, TUFT1, ANO1, HAMP, DCTN3, INHBB, MAGEA1, DDX42, CD83, MAGEB2, AP2S1, COQ8A, CCN3,
CD44, CTSZ, DMD, MAGEA12, RGS4, NR4A1, CCNA1, SNX11, CAB39, WSB2, HLA-DRB1, TREM1, KIFAP3, SKAP1, TNFAIP6, ENPP2, PCOLCE2, EPHA4, KIF14, TUBB4B, SLN, PRAME, GLO1, MAFF, SMC4,
UCP2, PKM, RNMT, STK17A, HSPA2, ACTN2, MEA1, CD200, RGS10, WDTC1, SNAP25, PARVB, PTGS2, TGIF1, KLF6, HLA-DPA1, HPRT1, SMYD2, SLC20A1, EMP1, CRELD2, SPRY4, SNX10, RALA, KRT14,
CFLAR, BCL2A1, SELENOW, IFI44L, CCL4, CX3CL1, NAV3, ITGB2, CRIPT, ADAM28, TIMP3, S100B, ZNF331, IL2RG, FHL2, YWHAH, NRCAM, CREM, MCL1, SLC7A11, CLC, RPS5, ID2, BATF3, NOTCH3,
IER5, PCK1, INPP5F, FOSL1, CCR7, NPTX1, CDO1, LCP2, CD58, ARHGAP25, ARID5B, S100A11, SLC26A2, DRC9, CD14, PTGER4, ATP9A, SKP1, VWF, HEBP2, TENT5A, TNFAIP3, IL13RA2, GSTM3, PDP1,
COL6A3, HSP90AA1, CD3D, DEPP1, JUND, FSCN1, DUSP2, HLA-DRA, RHOB, FAR2, ACTA2, CTNNAL1, INSM1, NR4A3, PKIA, EFHD1, PROM1, MXRA7, RGS1, TMEM14A, HOXC10, TCN1, DUSP5, CD69, OLFML2B,
POLB, IL16, HEY1, TOX, PPP1R1A, ADM, BCL3, CDC42SE1, PTPN6, PFKP, CD248, APOD, DNAJB1, KLF9, EGR1, YWHAZ, IGFBP5, MYBPC1, ALOX5AP, DYNC1I1, CRISPLD2, CTH, FOXG1, CDK5R1, STX18,
ATF3, HILPDA, MGST3, DLC1, COL6A1, AP3S1, TPM4, ANGPT2, ASPH, CNPY3, SCN3B, SH3BP5, RALB, LITAF, SH3BGRL3, HBB, RCAN1, MSX1, GPR137B, ISG15, IER2, RPA3, ENC1, ELAVL4, TUBB2A,
UAP1, MFAP3L, SCG2, IL21R, LYZ, ZC2HC1A, FOSB, SLC2A3, NDRG1, HOMER1, HOPX, ASPN, CXCL8, AIM2, NCALD, TGFB1, SLA, HAL, MYL12B, COL6A2, FCMR, SLC17A7
